LJP006 HEPG2 24H-saracatinib-10
Homo sapiens, Enrichr library LINCS L1000 Chem Pert

Set type: genes differentially expressed after treatment with a drug or compound
Resource: https://clue.io/

Up-regulated or higher (51):
ACACA ACAT2 ACLY ACSL3 ADAMTS1 ADRB2 ALDOC ANXA5 CD9 CEACAM1 CEBPD CX3CL1 CYP4B1 DEFB1 DHCR24 DPP4 DUSP6 EBP ELOVL6 FASN FDFT1 GLS GOLGA8A GSDME GSN
GULP1 HMGCR HPGD KCNMA1 LDLR LIPA MAPT MEIS1 MSMO1 MTUS1 N4BP2L2 NOS3 NPC1 NSDHL NXN PFN2 RGS1 SC5D SCD SERPINA1 SGK1 SLC5A3 SQSTM1 TM4SF1 UGCG
VAT1

Down-regulated or lower (58):
- ABCC5 (ATP binding cassette subfamily C member 5)
- BCL11A (BCL11 transcription factor A)
- BEX1 (brain expressed X-linked 1)
- BID (BH3 interacting domain death agonist)
- BIRC5 (baculoviral IAP repeat containing 5)
- CA12 (carbonic anhydrase 12)
- CA2 (carbonic anhydrase 2)
- CCNA2 (cyclin A2)
- CCNB2 (cyclin B2)
- CCND1 (cyclin D1)
- CDC25B (cell division cycle 25B)
- CDK1 (cyclin dependent kinase 1)
- CDKN3 (cyclin dependent kinase inhibitor 3)
- CEBPA (CCAAT enhancer binding protein alpha)
- CEMIP (cell migration inducing hyaluronidase 1)
- CENPU (centromere protein U)
- COL1A1 (collagen type I alpha 1 chain)
- COL3A1 (collagen type III alpha 1 chain)
- CXCL3 (C-X-C motif chemokine ligand 3)
- CXCL5 (C-X-C motif chemokine ligand 5)
- CXCL8 (C-X-C motif chemokine ligand 8)
- ELP5 (elongator acetyltransferase complex subunit 5)
- FBXO11 (F-box protein 11)
- GINS2 (GINS complex subunit 2)
- HBB (hemoglobin subunit beta)
- HBD (hemoglobin subunit delta)
- HMGB2 (high mobility group box 2)
- HS2ST1 (heparan sulfate 2-O-sulfotransferase 1)
- ID1 (inhibitor of DNA binding 1)
- ID2 (inhibitor of DNA binding 2)
- ID3 (inhibitor of DNA binding 3)
- IGFBP5 (insulin like growth factor binding protein 5)
- KIF20A (kinesin family member 20A)
- MAP7 (microtubule associated protein 7)
- MCM2 (minichromosome maintenance complex component 2)
- MCM3 (minichromosome maintenance complex component 3)
- MELK (maternal embryonic leucine zipper kinase)
- NPTX2 (neuronal pentraxin 2)
- NT5DC2 (5'-nucleotidase domain containing 2)
- P3H2 (prolyl 3-hydroxylase 2)
- PBK (PDZ binding kinase)
- PCLAF (PCNA clamp associated factor)
- PKP1 (plakophilin 1)
- POLE2 (DNA polymerase epsilon 2, accessory subunit)
- PRC1 (protein regulator of cytokinesis 1)
- RFC5 (replication factor C subunit 5)
- RRM2 (ribonucleotide reductase regulatory subunit M2)
- S100A8 (S100 calcium binding protein A8)
- SERPINB2 (serpin family B member 2)
- SERPINE2 (serpin family E member 2)
- SRSF7 (serine and arginine rich splicing factor 7)
- TFF1 (trefoil factor 1)
- TGFBI (transforming growth factor beta induced)
- TOP2A (DNA topoisomerase II alpha)
- TYMS (thymidylate synthetase)
- UBE2C (ubiquitin conjugating enzyme E2 C)
- YKT6 (YKT6 vesicular SNARE protein)
- ZWINT (ZW10 interacting kinetochore protein)
